CRCGN015_MCF10A_48H:D15
Homo sapiens, Harmonizome dataset Carcinogenome Chemical Perturbation Carcinogenicity Signatures

1,1,1-trichloroethane, technical grade 10.94 um perturbation at 48 h in MCF10A (Carcinogenome)

Set type: small molecule perturbation
Association: gene-small molecule perturbation associations by differential expression of gene following small molecule perturbation
Measurement: gene expression by L1000 assay

Increased expression (6):
- SNX11 (sorting nexin 11)
- METRN (meteorin, glial cell differentiation regulator)
- PDIA5 (protein disulfide isomerase family A member 5)
- SNCA (synuclein alpha)
- C2CD2 (C2 calcium dependent domain containing 2)
- TARBP2 (TARBP2 subunit of RISC loading complex)

Decreased expression (9):
- S100A8 (S100 calcium binding protein A8)
- PCCB (propionyl-CoA carboxylase subunit beta)
- TIMM9 (translocase of inner mitochondrial membrane 9)
- JMJD6 (jumonji domain containing 6, arginine demethylase and lysine hydroxylase)
- VIM (vimentin)
- GRN (granulin precursor)
- STAT1 (signal transducer and activator of transcription 1)
- ATG3 (autophagy related 3)
- KRT7 (keratin 7)
